Beta-Estradiol 3-Benzoate-0.25 mg/kg in Corn Oil-Rat-Liver-1d
Rattus norvegicus, Enrichr library DrugMatrix

Set type: genes differentially expressed in rat or human cells and tissues after a compound
Resource: https://ntp.niehs.nih.gov/drugmatrix/

Up-regulated or higher (290):
Abhd2, Abtb2, Acat1, Adgre5, Adhfe1, Adora3, Agxt2, Ak2, Akap4, Akap6, Akr1c14, Aldh6a1, Amacr, Apoa1, Apoc1, Armc10, Arpc1a, As3mt, Asns, Asxl1, Atp1a3, Atp5f1c, Atp5f1d, Atp5mc1, Atp5mc3,
Atp5pb, Atp6v1f, Azgp1, Banf1, Barhl1, Bri3, Bsg, Btf3, Btf3l4, Bzw1, C18h18orf32, C3, C5l1, C9, Capn15, Cct2, Cd302, Cdo1, Cebpa, Cela1, Cept1, Cfi, Ciao2a, Cldn3, Clta,
Cnot7, Cnot8, Cops9, Cox14, Cpb2, Cplx2, Cpq, Cstb, Cycs, Cyp1a1, Cyp2a2, Cyp2e1, Cyp3a18, Cyp4f6, Dapk1, Dmac1, Dnaja2, Dohh, Dusp2, Eci3, Eef1e1, Eif2s1, Eif2s2, Eif3g, Eif4a1,
Eif4ebp1, Emc3, Erlin1, Faap24, Fbp1, Fetub, Fgb, Fkbp11, Fmo3, Fmo5, Fndc3a, Gadd45gip1, Gars1, Gch1, Gchfr, Gclm, Gdf15, Gdi2, Gemin6, Ghr, Gjb1, Gk, Glod5, Glyatl2, Gne,
Gpha2, Grpel1, Gsta3, Hacl1, Hadh, Hal, Hdip1, Herpud1, Higd2a, Hmgb1, Hnf1b, Hprt1, Hrk, Hsd17b10, Hsd17b2, Hspa8, Hspe1, Hypk, Ibsp, Il2rb, Ilk, Inhbe, Inpp5b, Itih3, Jade1,
Jagn1, Kcna2, Kdelr1, Kmt2b, Lage3, LOC679725, Lrp1, Manf, Marchf6, Mat2b, Mbl1, Mgat1, Mmp2, Mpnd, Mrpl15, Mrpl16, Mrpl41, Mrpl42, Mrpl50, Mrpl9, Mrps14, Mrps23, Mrps28, Mrps35, Msrb1,
Mtarc1, Mtch2, Mterf4, Mtx2, Muc17, Myo9a, Naxd, Ndufa10l1, Ndufa5, Ndufb11, Ndufb8, Nit2, Nop10, Npm1, Nptxr, Nqo1, Nrep, Nsun2, Nudt4, Nupr1, Orm1, P4hb, Pabir1, Papss1, Pdcd6,
Pdcd6ip, Peli1, Perp, Pfkfb1, Pgap6, Pklr, Pld2, Polg2, Polr2i, Popdc2, Ppa1, Ppm1a, Ppp1ca, Prdx1, Proc, Prph2, Prpsap2, Psat1, Psma2, Psma6, Psmb10, Psmb4, Psme1, Puf60, Pxmp2,
Rab11a, Rab5if, Rae1, Rcl1, RGD1309362, RGD1561181, Rita1, Rnf5, Rnls, Rpl10, Rpl23, Rpl32, Rpl35a, Rpl39, Rps10, Rps11, Rps17, Rps20, Rps3a, Rps5, Rps6, Rps7-ps20, Rpsa, Rrp7a, S100b,
Sap30bp, Sars1, Scn4a, Sdf2l1, Sdhd, Sds, Sec11a, Sec23b, Selenoh, Selenow, Sema6a, Serpina3c, Serpina3m, Sfr1, Slc22a18, Slc37a4, Slc40a1, Slc66a2, Slc7a12, Slk, Smad5, Smim26, Smpdl3a, Snrpb, Sparc,
Spp2, Srm, Srrm2, Srsf11, Ssr3, Sstr2, Stmp1, Sult1b1, SULT1C1, Sult1e1, Sult2a1, Suox, Tacr1, Tagln2, Tars1, Tbca, Tln2, Tmem208, Tnfrsf9, Tomm20, Tpt1, Tram1, Trap1, Trir, Ttc1,
Txn1, Ubxn6, Ugp2, Ugt2b15, Upb1, Vkorc1, Vps29, Vps51, Wdr11, Wdr12, Yars1, Yipf1, Yrdc, Zeb1, Zfand6

Down-regulated or lower (310):
Abat, Abcc6, Abi1, Acaa1b, Acaa2, Acadm, Acly, Acox1, Acp2, Acsl1, Acsl3, Acsl4, Acss2, Acta2, Acy1, Adh1c, Adipor2, Adtrp, Ahcy, Akr1a1, Alad, Alb, Aldh3a2, Amfr, Ankrd13c,
Anpep, Apcs, Apeh, Apoa2, Apoe, Arap1, Arhgef19, Arl6ip5, Asic3, Aspg, Tat, Atp1b1, Atp5mc2, Atp5po, Atp6ap2, Avpr1a, Baat, Babam2, Bach1, Bckdhb, Bkgd, Bltp1, Bmal1, Bpnt1, C17h6orf62-ps1,
C1qb, C4bpa, C4bpb, Ca3, Carhsp1, Cbs, Ccl6, Cd14, Cd74, Cdc42, Cdc50a, Cdh1, Ceacam9, CES5, Chmp5, Cisd1, Cisd3, Clk4, Clpx, Cnot10, Coa5, Comt, Copa, Cope, Cops4,
Cops6, Cp, Cr1l, Crat, Cth, Ctsc, Cyb5a, Cyp1a2, Cyp2c11, Cyp2c22, Cyp2c6, Cyp2f4, Cyp3a23-3a1, Cyp51, Cyp7a1, Ddc, Dennd2b, Depp1, Dgat2, Dhtkd1, Dnajc3, Uox, Dpyd, Dpys, Ebp,
Ece1, Echdc1, Echdc2, Echs1, Ehhadh, Ei24, Emc10, Enpep, Enpp3, Ephx2, Erp29, Esd, F10, Fads1, Fam120a, Fasn, Fbxo9, Fth1, G0s2, G6pc1, Gabarap, Gamt, Gbe1, Gc, Gck,
Gckr, Gjd2, Glul, Gnmt, Golga7, Grhpr, Gsta2, Gstm1, H1f0, Hebp1, Hmgcs1, Hnrnpm, Hp, Hrg, HSD3B, Hsd3b7, Hspa5, Icam1, Id2, Idi1, Insig2, Insyn1, Ip6k1, Irak1, Isca2,
Kank1, Kdelr2, Pnp, Lamp1, Ldha, Ldhal1, Lhpp, LOC120101643, LOC302085, Lypla2, Macroh2a1, Mal2, Maob, Map2k5, Mat1a, Me1, Mgat4b, Mgmt, Mgst1, Mif, Mpc1, Mpdu1, Mrps5, Msmo1, Mtarc2,
Mvd, Nae1, Ndufb10, Ndufb5, Nedd8, Nfe2l2, Nherf1, Nr1h4, Nsdhl, Osbpl9, Osgin1, Pacc1, Pah, Pck1, Pdia3, Pdia4, Pdia5, Pecr, Pemt, Pgam1, Pgk1, Pgrmc1, Pgrmc2, Phb2, Pigl,
Pigr, Pitpnb, Plaat3, Plg, Plpp3, Pmvk, Pnrc1, Pon1, Pon2, Ppp1cb, Ppp1r3c, Prelid1, Prodh2, Prph, Psma5, Psmb3, Psmb7, Psmc2, Psmd11, Psmd2, Psmd5, Psme4, Psmg1, Pts, Pttg1ip,
Rab17, Rack1, Rarres2, Rbbp7, Rbp1, Rcbtb2, Retsat, Rfc1, RGD1564906, RGD1565157, Rnase4, Rpl12, Rpl29, Rpl6, Rps15, RT1-Da, Sc5d, Scarb1, Scp2, Sdcbp, Secisbp2l, Selenof, Selenop, Sephs2, Serf2,
Serp1, Serpina10, Serpina11, Serpina3n, Serping1, Shfl, Shmt2, Sigmar1, Slc10a1, Slc16a1, Slc19a2, Slc22a7, Slc25a25, Slco2b1, Smpd1, Sod1, Sod2, Sparcl1, Spcs3, St3gal6, Stac3, Sult1a1, Sult1c2a, Swi5, Tent2,
Tfam, Tfrc, Tgm2, Tgoln2, Timm13, Tle5, Tm9sf2, Tmed10, Tmed9, Tmem134, Tmem14c, Tmem150a, Tmem176a, Tmem205, Tmem50a, Tmem97, Trappc6a, Tsc22d1, Tsku, Tspan31, Tst, Ttc13, Tubb4b, Ube2l6, Ubl4a,
Ugdh, Urod, Use1, Vamp4, Vdac2, Vtn, Wbp1l, Xpo7, Zfp36, Zfp36l1
